# ZFY

Organism: Homo sapiens
Source: CM4AI KOLF21J CRISPRi Gene Perturbation Atlas, Harmonizome

Up-regulated genes (241):
IL10RA, TRPV2, EGR3, PRDM7, GRK3, NUDT12, ITGAM, CGA, ACER1, WWC1, MAGIX, CRHBP, PLIN1, SLAMF1, TMEM100, NFILZ, SCRT2, CHRNA5, EIF4E1B, SPDYC, ANKRD2, WNT6, BRIP1, JARID2, RHEX,
RGS8, AMPD1, PAX5, ADH1A, SPMIP1, EOMES, CNTN3, FOXP3, LRCOL1, SLC5A1, ATOH1, IL16, LPO, S1PR2, LHB, NUTM2A, ZNF831, DMRT1, STAU2, TEX19, CATSPER3, MLIP, LINGO2, NLRC3, ZNF503,
ADRB3, PBOV1, CDH17, VSTM1, HCFC1R1, OR4E2, KLHL4, P2RX2, COG6, MRPL57, C7orf57, DIO1, RSU1, TYRP1, HHATL, BCL2L15, FBXO22, C22orf31, ADAMTS3, CTAG2, PRDM1, CD209, GOLGA6L4, DGCR6, HYCC2,
PMCH, RPA1, ABCB11, APOBEC4, CRYGN, CEACAM8, SYMPK, PNPO, PSD2, OR2I1, WDFY4, CIMAP1D, LRRC72, ZNF281, APC, ASPG, QNG1, LDOC1, BTK, FGB, CCDC87, DTHD1, ABCA10, SOAT2, PHC3,
DNAJC5G, MAEL, SPACA1, BLK, ORC2, BTBD16, PRR5L, HSPB7, SBF1, SMPD1, RFX3, C2orf78, FCER2, MRC1, ABCG5, ELFN2, CPB1, GSTT2B, SIN3A, KLF2, ZNHIT6, SERPINA11, ENPP6, DACH1, VCX3A,
BNIP5, ASCL3, OR56A3, AICDA, GPR179, C18orf63, HEPN1, PPCDC, FOXD4L5, BEST3, ANGPTL8, FAM216B, FATE1, SPNS2, RASSF10, AADACL2, IZUMO4, MLN, CCDC198, RAB7B, MEOX1, PGBDF, DEFB134, CACNA2D4, MISP,
SLC6A20, TAS2R5, MAP1S, IL5, PSMB9, ARHGAP20, SMIM30, GALR2, SEMA6D, KCNJ1, MOBP, SLC38A1, UCN3, IRX5, LSAMP, ECD, LEP, LRRN4, RNF224, DUSP8, SHISA3, PF4V1, CCDC82, SPATA9, CD22,
DMRTA1, PMIS2, ANKRD33, TUBB8, KCNH7, ASPA, C5AR2, RANBP3L, HAVCR1, DGAT2, CLEC4D, PCDHA3, PCDHGA9, SLC6A4, GDPD3, PTK6, CSNK2A3, GJB3, NPIPB9, OR2A14, GRM6, ANKRD55, IL1R2, CARNS1, KCNJ16,
ANXA2R, LY6S, DYDC1, OR10A4, KCNE1, PDLIM5, C20orf202, MRPL21, CPN2, G6PC1, ATP11C, ZBTB47, TAS2R60, NR5A1, KIAA1755, SELPLG, NKX2-4, GNA15, HOXD13, WDCP, CERKL, CXCL2, TMEM132D, GNAT2, TMEM236,
KRT5, GAB1, AKAIN1, DNAAF1, CYP3A4, C4BPA, TET1, SLC6A3, TDRD6, TMEM182, CLDN15, BSX, PDE4D, SPMIP9, FAT3, PAPOLB
